Medroxyprogesterone acetate_NCI-H2347
Homo sapiens, Harmonizome dataset Tahoe Therapeutics Tahoe 100M Perturbation Atlas

Medroxyprogesterone acetate perturbation in NCI-H2347 cell line (Tahoe Therapeutics)

Set type: drug perturbation
Association: gene-drug perturbation associations by differential expression of gene following drug perturbation
Measurement: gene expression by RNA-seq

Increased expression (100):
- FN1 (fibronectin 1)
- ACTG1 (actin gamma 1)
- EEF1G (eukaryotic translation elongation factor 1 gamma)
- FTH1 (ferritin heavy chain 1)
- POTEF (POTE ankyrin domain family member F)
- WSB1 (WD repeat and SOCS box containing 1)
- CCNL1 (cyclin L1)
- EEF2 (eukaryotic translation elongation factor 2)
- EFNA5 (ephrin A5)
- LDHA (lactate dehydrogenase A)
- RPL9 (ribosomal protein L9)
- PKM (pyruvate kinase M1/2)
- LAMB3 (laminin subunit beta 3)
- MAL2 (mal, T cell differentiation protein 2)
- BCL2L1 (BCL2 like 1)
- CTSB (cathepsin B)
- GBE1 (1,4-alpha-glucan branching enzyme 1)
- ERRFI1 (ERBB receptor feedback inhibitor 1)
- PTPN12 (protein tyrosine phosphatase non-receptor type 12)
- TANC2 (tetratricopeptide repeat, ankyrin repeat and coiled-coil containing 2)
- HOMER2 (homer scaffold protein 2)
- IFI27 (interferon alpha inducible protein 27)
- ESYT2 (extended synaptotagmin 2)
- MAP3K13 (mitogen-activated protein kinase kinase kinase 13)
- PDIA3 (protein disulfide isomerase family A member 3)
- AKAP13 (A-kinase anchoring protein 13)
- BASP1 (brain abundant membrane attached signal protein 1)
- MYH9 (myosin heavy chain 9)
- TMEM165 (transmembrane protein 165)
- DPP4 (dipeptidyl peptidase 4)
- RPL35A (ribosomal protein L35a)
- PELI1 (pellino E3 ubiquitin protein ligase 1)
- BIRC3 (baculoviral IAP repeat containing 3)
- FBXO32 (F-box protein 32)
- ZBTB20 (zinc finger and BTB domain containing 20)
- NFKBIZ (NFKB inhibitor zeta)
- SERPINB1 (serpin family B member 1)
- P4HA1 (prolyl 4-hydroxylase subunit alpha 1)
- KRT19 (keratin 19)
- KRT7 (keratin 7)
- FLNB (filamin B)
- FLNA (filamin A)
- TACSTD2 (tumor associated calcium signal transducer 2)
- S100A6 (S100 calcium binding protein A6)
- MDM2 (MDM2 proto-oncogene)
- SMURF1 (SMAD specific E3 ubiquitin protein ligase 1)
- ITPR3 (inositol 1,4,5-trisphosphate receptor type 3)
- RPS2 (ribosomal protein S2)
- HLA-B (major histocompatibility complex, class I, B)
- DUSP6 (dual specificity phosphatase 6)
- MCL1 (MCL1 apoptosis regulator, BCL2 family member)
- SACK1A (scaffolding CK1 anchoring protein A)
- TGFBI (transforming growth factor beta induced)
- SFTPA2 (surfactant protein A2)
- PLEC (plectin)
- PTP4A1 (protein tyrosine phosphatase 4A1)
- CDCP1 (CUB domain containing protein 1)
- RAB6A (RAB6A, member RAS oncogene family)
- TSC22D3 (TSC22 domain family member 3)
- STAT3 (signal transducer and activator of transcription 3)
- SREK1 (splicing regulatory glutamic acid and lysine rich protein 1)
- NACA (nascent polypeptide associated complex subunit alpha)
- MACF1 (microtubule actin crosslinking factor 1)
- CLTC (clathrin heavy chain)
- JUP (junction plakoglobin)
- TXNIP (thioredoxin interacting protein)
- HLA-A (major histocompatibility complex, class I, A)
- ITCH (itchy E3 ubiquitin protein ligase)
- ID1 (inhibitor of DNA binding 1)
- NEBL (nebulette)
- ABCA1 (ATP binding cassette subfamily A member 1)
- SLC6A14 (solute carrier family 6 member 14)
- MMAB (metabolism of cobalamin associated B)
- RPL17-C18orf32 (RPL17-C18orf32 readthrough)
- VGLL3 (vestigial like family member 3)
- IFI6 (interferon alpha inducible protein 6)
- WNK1 (WNK lysine deficient protein kinase 1)
- ATP2B4 (ATPase plasma membrane Ca2+ transporting 4)
- PSEN1 (presenilin 1)
- CDK13 (cyclin dependent kinase 13)
- ELF3 (E74 like ETS transcription factor 3)
- F3 (coagulation factor III, tissue factor)
- KDM6A (lysine demethylase 6A)
- IFITM1 (interferon induced transmembrane protein 1)
- PPP4R3A (protein phosphatase 4 regulatory subunit 3A)
- LRATD2 (LRAT domain containing 2)
- YY1 (YY1 transcription factor)
- RAPGEF2 (Rap guanine nucleotide exchange factor 2)
- CTSA (cathepsin A)
- OCLN (occludin)
- SCNN1A (sodium channel epithelial 1 subunit alpha)
- TUBB4B (tubulin beta 4B class IVb)
- EXOC5 (exocyst complex component 5)
- BNIP3 (BCL2 interacting protein 3)
- ATP6V0E1 (ATPase H+ transporting V0 subunit e1)
- LTA4H (leukotriene A4 hydrolase)
- CCND3 (cyclin D3)
- TMPRSS2 (transmembrane serine protease 2)
- MINDY2 (MINDY lysine 48 deubiquitinase 2)
- RPL27 (ribosomal protein L27)

Decreased expression (100):
- PTMA (prothymosin alpha)
- FTL (ferritin light chain)
- ASPH (aspartate beta-hydroxylase)
- TMSB10 (thymosin beta 10)
- HSPA5 (heat shock protein family A (Hsp70) member 5)
- HSP90B1 (heat shock protein 90 beta family member 1)
- YWHAZ (tyrosine 3-monooxygenase/tryptophan 5-monooxygenase activation protein zeta)
- GRB10 (growth factor receptor bound protein 10)
- ALCAM (activated leukocyte cell adhesion molecule)
- TOP2A (DNA topoisomerase II alpha)
- TMSB4X (thymosin beta 4 X-linked)
- ZFP36L1 (ZFP36 like 1 zinc finger CCCH-type)
- SQSTM1 (sequestosome 1)
- RBPJ (recombination signal binding protein for immunoglobulin kappa J region)
- NDRG1 (N-myc downstream regulated 1)
- CALM2 (calmodulin 2)
- MT2A (metallothionein 2A)
- HSP90AB1 (heat shock protein 90 alpha family class B member 1)
- TM4SF1 (transmembrane 4 L six family member 1)
- AHNAK (AHNAK nucleoprotein)
- NPM1 (nucleophosmin 1)
- LMO7 (LIM domain 7)
- DCBLD2 (discoidin, CUB and LCCL domain containing 2)
- TSC22D2 (TSC22 domain family member 2)
- ATP1B1 (ATPase Na+/K+ transporting subunit beta 1)
- ELL2 (elongation factor for RNA polymerase II 2)
- ERO1A (endoplasmic reticulum oxidoreductase 1 alpha)
- CD2AP (CD2 associated protein)
- CTNNB1 (catenin beta 1)
- PARP14 (poly(ADP-ribose) polymerase family member 14)
- NUCKS1 (nuclear casein kinase and cyclin dependent kinase substrate 1)
- HNRNPA2B1 (heterogeneous nuclear ribonucleoprotein A2/B1)
- ARL6IP1 (ARL6 interacting reticulophagy regulator 1)
- RPL32 (ribosomal protein L32)
- LAMC2 (laminin subunit gamma 2)
- ITGA2 (integrin subunit alpha 2)
- HMGB2 (high mobility group box 2)
- NAV2 (neuron navigator 2)
- MAP4K5 (mitogen-activated protein kinase kinase kinase kinase 5)
- CALM1 (calmodulin 1)
- TXNRD1 (thioredoxin reductase 1)
- S100A10 (S100 calcium binding protein A10)
- NFKBIA (NFKB inhibitor alpha)
- ZNF292 (zinc finger protein 292)
- NAP1L1 (nucleosome assembly protein 1 like 1)
- EZR (ezrin)
- HNRNPH1 (heterogeneous nuclear ribonucleoprotein H1)
- HSP90AA1 (heat shock protein 90 alpha family class A member 1)
- TBL1XR1 (TBL1X/Y related 1)
- MYO6 (myosin VI)
- QKI (QKI, KH domain containing RNA binding)
- RYBP (RING1 and YY1 binding protein)
- ANLN (anillin, actin binding protein)
- RPS24 (ribosomal protein S24)
- HMGA1 (high mobility group AT-hook 1)
- MBOAT2 (membrane bound glycerophospholipid O-acyltransferase 2)
- RAD21 (RAD21 cohesin complex component)
- GARS1 (glycyl-tRNA synthetase 1)
- RLF (RLF zinc finger)
- FAM162A (family with sequence similarity 162 member A)
- EPCAM (epithelial cell adhesion molecule)
- TMEM263 (transmembrane protein 263)
- NFKB1 (nuclear factor kappa B subunit 1)
- VIM (vimentin)
- CENPF (centromere protein F)
- UBR5 (ubiquitin protein ligase E3 component n-recognin 5)
- SLC5A3 (solute carrier family 5 member 3)
- PJA2 (praja ring finger ubiquitin ligase 2)
- ITGB1 (integrin subunit beta 1)
- UBA6 (ubiquitin like modifier activating enzyme 6)
- FOSL1 (FOS like 1, AP-1 transcription factor subunit)
- FNDC3B (fibronectin type III domain containing 3B)
- RNF145 (ring finger protein 145)
- DYRK1A (dual specificity tyrosine phosphorylation regulated kinase 1A)
- IFI16 (interferon gamma inducible protein 16)
- RPL12 (ribosomal protein L12)
- ABTB2 (ankyrin repeat and BTB domain containing 2)
- ENO1 (enolase 1)
- TFG (trafficking from ER to golgi regulator)
- YBX1 (Y-box binding protein 1)
- TPX2 (TPX2 microtubule nucleation factor)
- CDC73 (cell division cycle 73)
- FHIT (fragile histidine triad diadenosine triphosphatase)
- NR3C1 (nuclear receptor subfamily 3 group C member 1)
- MSI2 (musashi RNA binding protein 2)
- SPAG9 (sperm associated antigen 9)
- ZSWIM6 (zinc finger SWIM-type containing 6)
- MORF4L2 (mortality factor 4 like 2)
- FUT8 (fucosyltransferase 8)
- RPS5 (ribosomal protein S5)
- RPS3 (ribosomal protein S3)
- RUNX1 (RUNX family transcription factor 1)
- NPEPPS (aminopeptidase puromycin sensitive)
- PLAU (plasminogen activator, urokinase)
- TUBA1B (tubulin alpha 1b)
- SH3KBP1 (SH3 domain containing kinase binding protein 1)
- CD46 (CD46 molecule)
- MSMO1 (methylsterol monooxygenase 1)
- ARHGAP5 (Rho GTPase activating protein 5)
- MKI67 (marker of proliferation Ki-67)
